CPC015 NPC 24H-testosterone propionate-10.0
Homo sapiens, Enrichr library LINCS L1000 Chem Pert

Set type: genes differentially expressed after treatment with a drug or compound
Resource: https://clue.io/

Up-regulated or higher (36):
- IFT74 (intraflagellar transport 74)
- RBM15B (RNA binding motif protein 15B)
- MVB12B (multivesicular body subunit 12B)
- CORO1A (coronin 1A)
- VIPAS39 (VPS33B interacting protein, apical-basolateral polarity regulator, spe-39 homolog)
- FMO2 (flavin containing dimethylaniline monoxygenase 2)
- PTK2B (protein tyrosine kinase 2 beta)
- PKLR (pyruvate kinase L/R)
- EPB41L1 (erythrocyte membrane protein band 4.1 like 1)
- CROCC (ciliary rootlet coiled-coil, rootletin)
- ANKRA2 (ankyrin repeat family A member 2)
- FAM53B (family with sequence similarity 53 member B)
- CEP68 (centrosomal protein 68)
- RRP8 (ribosomal RNA processing 8)
- CYP51A1 (cytochrome P450 family 51 subfamily A member 1)
- MIA2 (MIA SH3 domain ER export factor 2)
- BRAP (BRCA1 associated protein)
- MNAT1 (MNAT1 component of CDK activating kinase)
- KIAA0509
- SLC5A6 (solute carrier family 5 member 6)
- ASRGL1 (asparaginase and isoaspartyl peptidase 1)
- THAP11 (THAP domain containing 11)
- PMAIP1 (phorbol-12-myristate-13-acetate-induced protein 1)
- HADHA (hydroxyacyl-CoA dehydrogenase trifunctional multienzyme complex subunit alpha)
- ENSA (endosulfine alpha)
- SMC1A (structural maintenance of chromosomes 1A)
- CLU (clusterin)
- AOX1 (aldehyde oxidase 1)
- NPRL3 (NPR3 like, GATOR1 complex subunit)
- BAX (BCL2 associated X, apoptosis regulator)
- ADH5 (alcohol dehydrogenase 5 (class III), chi polypeptide)
- GYS1 (glycogen synthase 1)
- AVEN (apoptosis and caspase activation inhibitor)
- ECD (ecdysoneless cell cycle regulator)
- SMNDC1 (survival motor neuron domain containing 1)
- CDHR1 (cadherin related family member 1)

Down-regulated or lower (15):
XPNPEP2, LSR, ASB8, GABBR2, KLHL20, CDC42BPA, ANKRD12, AKAP13, EP300, TJP1, ATF7IP, BLCAP, API5, CD81, NR3C1
